Gene list: Oleic acid_BT-474
Species: Homo sapiens
Database: Harmonizome dataset Tahoe Therapeutics Tahoe 100M Perturbation Atlas
Description: Oleic acid perturbation in BT-474 cell line (Tahoe Therapeutics)
Set type: drug perturbation
Association: gene-drug perturbation associations by differential expression of gene following drug perturbation
Measurement: gene expression by RNA-seq

Increased expression (100):
- NCOA3 (nuclear receptor coactivator 3)
- CLTC (clathrin heavy chain)
- CEP250 (centrosomal protein 250)
- CATSPERB (catsper channel auxiliary subunit beta)
- LPP (LIM domain containing preferred translocation partner in lipoma)
- STAT1 (signal transducer and activator of transcription 1)
- TBC1D8 (TBC1 domain family member 8)
- CDK12 (cyclin dependent kinase 12)
- INTS6 (integrator complex subunit 6)
- ITCH (itchy E3 ubiquitin protein ligase)
- PARP14 (poly(ADP-ribose) polymerase family member 14)
- SP100 (SP100 nuclear body protein)
- ARIH1 (ariadne RBR E3 ubiquitin protein ligase 1)
- PTK2 (protein tyrosine kinase 2)
- NEDD4L (NEDD4 like E3 ubiquitin protein ligase)
- THSD4 (thrombospondin type 1 domain containing 4)
- FNDC3A (fibronectin type III domain containing 3A)
- FTH1 (ferritin heavy chain 1)
- AGAP1 (ArfGAP with GTPase domain, ankyrin repeat and PH domain 1)
- PPP6R3 (protein phosphatase 6 regulatory subunit 3)
- TIPARP (TCDD inducible poly(ADP-ribose) polymerase)
- KRT18 (keratin 18)
- VCP (valosin containing protein)
- PTPRK (protein tyrosine phosphatase receptor type K)
- FBXL20 (F-box and leucine rich repeat protein 20)
- PRRC2B (proline rich coiled-coil 2B)
- BAZ1A (bromodomain adjacent to zinc finger domain 1A)
- LARP4B (La ribonucleoprotein 4B)
- LIMCH1 (LIM and calponin homology domains 1)
- STIP1 (stress induced phosphoprotein 1)
- LUC7L3 (LUC7 like 3 pre-mRNA splicing factor)
- STAU1 (staufen double-stranded RNA binding protein 1)
- PLEC (plectin)
- BZW1 (basic leucine zipper and W2 domains 1)
- TRIO (trio Rho guanine nucleotide exchange factor)
- ZSWIM6 (zinc finger SWIM-type containing 6)
- ADAR (adenosine deaminase RNA specific)
- HIPK2 (homeodomain interacting protein kinase 2)
- SEPTIN9 (septin 9)
- EFNA5 (ephrin A5)
- RPS6KB1 (ribosomal protein S6 kinase B1)
- SLFN5 (schlafen family member 5)
- EIF2AK2 (eukaryotic translation initiation factor 2 alpha kinase 2)
- DDX60L (DExD/H-box 60 like)
- ATXN1 (ataxin 1)
- ARID4B (AT-rich interaction domain 4B)
- HSP90AB1 (heat shock protein 90 alpha family class B member 1)
- HNRNPA2B1 (heterogeneous nuclear ribonucleoprotein A2/B1)
- ENAH (ENAH actin regulator)
- KIAA1217 (KIAA1217)
- FAM168A (family with sequence similarity 168 member A)
- SIPA1L3 (signal induced proliferation associated 1 like 3)
- TRPC4AP (transient receptor potential cation channel subfamily C member 4 associated protein)
- RIMS2 (regulating synaptic membrane exocytosis 2)
- MSI2 (musashi RNA binding protein 2)
- ANKRD11 (ankyrin repeat domain 11)
- LARGE1 (LARGE xylosyl- and glucuronyltransferase 1)
- YAP1 (Yes1 associated transcriptional regulator)
- CLIP1 (CAP-Gly domain containing linker protein 1)
- DDX60 (DExD/H-box helicase 60)
- UNC13B (unc-13 homolog B)
- RNF213 (ring finger protein 213)
- HNRNPC (heterogeneous nuclear ribonucleoprotein C)
- VCL (vinculin)
- PMP22 (peripheral myelin protein 22)
- AGO2 (argonaute RISC catalytic component 2)
- NRIP1 (nuclear receptor interacting protein 1)
- TBL1XR1 (TBL1X/Y related 1)
- ANKRD17 (ankyrin repeat domain 17)
- CUX1 (cut like homeobox 1)
- ALCAM (activated leukocyte cell adhesion molecule)
- ANKHD1 (ankyrin repeat and KH domain containing 1)
- DTNA (dystrobrevin alpha)
- GMDS (GDP-mannose 4,6-dehydratase)
- STXBP4 (syntaxin binding protein 4)
- SYNE2 (spectrin repeat containing nuclear envelope protein 2)
- SPTAN1 (spectrin alpha, non-erythrocytic 1)
- PLSCR2 (phospholipid scramblase 2)
- RARRES1 (retinoic acid receptor responder 1)
- TAS2R14 (taste 2 receptor member 14)
- SMCHD1 (structural maintenance of chromosomes flexible hinge domain containing 1)
- HLA-C (major histocompatibility complex, class I, C)
- MX1 (MX dynamin like GTPase 1)
- PITPNC1 (phosphatidylinositol transfer protein cytoplasmic 1)
- ST3GAL1 (ST3 beta-galactoside alpha-2,3-sialyltransferase 1)
- KPNA4 (karyopherin subunit alpha 4)
- TCN1 (transcobalamin 1)
- ADIPOR2 (adiponectin receptor 2)
- MAP7 (microtubule associated protein 7)
- RBM47 (RNA binding motif protein 47)
- GNB1 (G protein subunit beta 1)
- GNPDA1 (glucosamine-6-phosphate deaminase 1)
- YWHAZ (tyrosine 3-monooxygenase/tryptophan 5-monooxygenase activation protein zeta)
- MYH9 (myosin heavy chain 9)
- POLD3 (DNA polymerase delta 3, accessory subunit)
- DSPP (dentin sialophosphoprotein)
- CBFA2T2 (CBFA2/RUNX1 partner transcriptional co-repressor 2)
- MIPOL1 (mirror-image polydactyly 1)
- TRPS1 (transcriptional repressor GATA binding 1)
- ARHGAP32 (Rho GTPase activating protein 32)

Decreased expression (100):
RPL23, RPL19, PTMA, UBC, MT2A, GAPDH, TMSB10, RPS3, SLC38A1, IGFBP5, S100A9, WSB1, S100A8, TPT1, VMP1, RPS27A, CALM1, RPL35A, RPL12, MYL6, RPL31, RPS6KA3, CTNND1, NAMPT, HSPA5,
RPS12, HSP90B1, GRB7, RPS19, RPL34, YWHAB, PKM, AREG, ELL2, SERPINA3, RPS29, MIEN1, RPS8, MYL12B, S100A6, AHNAK, CCNI, FTL, POTEF, SERPINB4, RPL9, JUN, SERPINB3, PCBP2, RPL37A,
UQCRB, S100A14, SCD, ZMYND8, ACTG1, HNRNPH1, ITGA2, RPS13, RPL26, GPRC5A, RPS27, SDC4, RPS24, P4HB, RPLP1, RPL28, LDHA, PHLDB2, PABPC1, S100A7, ZFP36L1, EIF1, RPLP2, CHCHD2, RPS6,
B2M, ASPH, HIF1A, RPS15, ENO1, ARID5B, RPL36, RNF19A, SPTSSA, RPL7A, TMEM165, RPL8, NUCKS1, PDIA3, RPL5, CALM2, RPS16, MLPH, RACK1, DUSP6, RPL36A, SERF2, MT1X, MDK, S100A10
